Organism: Homo sapiens
Source: Enrichr library LINCS L1000 Chem Pert Consensus Sigs
Set type: genes differentially expressed after treatment with a drug or compound
Resource: https://maayanlab.cloud/sigcom-lincs/#/Download

Up-regulated or higher (244):
SCGB1A1, PRG2, CD300A, EAPP, PAK1, RBP1, CNOT4, PDGFC, TP63, ADGRG2, HJURP, VTCN1, PLBD1, WASL, HPGD, MYCL, PIMREG, SRGN, ASMTL, SMAD7, CYP4B1, FST, BID, MGAM, HMMR,
PROM1, KRT23, SLC5A6, ALCAM, ARMCX1, SLC19A2, PNMA8A, HSD11B1, OGFRL1, CSRP2, ZIC1, FLRT3, MRPS2, RTN2, NDNF, SERPINB2, LGALS1, GBP1, HLA-DQA1, CDS1, APBB2, MEAK7, GPM6B, ARMCX2, GNA15,
CST7, CPA3, BBX, SPART, RAB38, TPSB2, SUPV3L1, COL4A6, NRIP3, MKI67, ASPM, AQP9, FBXL7, GNAL, FABP4, DEPDC1, COMMD8, HP, TBX21, CCND2, CD8A, KCNJ15, PGAP1, MME, WWTR1,
PLAGL1, ERBB4, KRT15, HBB, SMARCA1, BUB1, PPP2R3A, IRF4, MCOLN1, ETS1, PTX3, SLC16A2, PSCA, ITGA4, CANT1, TTK, NEFH, GALNT11, STK10, SIVA1, RND3, CDC20, FMO2, LTF, ELF5,
FBXL12, RAP2A, FHOD3, WNT5B, AOX1, FBN2, TACSTD2, SLIT2, CREB3L2, MLH3, SSBP2, PCOLCE2, ADGRL2, TAGLN, FBXO11, NDC80, PTN, CYP4F3, PLK1, LSP1, CA12, CREB1, TBC1D9, RPA3, AUTS2,
NELFB, PLAC8, FSTL1, EIF5, ROBO1, EFNB2, FKBP1B, PODXL, MYBL1, AURKB, NELL2, KRT5, TRAPPC2L, MDFIC, BPI, TSEN2, DENND1B, CETN3, AZGP1, PSTPIP2, KCTD14, OXTR, SELENBP1, MSMB, TCF21,
RARRES2, CD59, AMOTL2, GSTA1, NSG1, PAGE4, CLIP2, PDZD2, PTPN13, DPYD, UVRAG, DEFA4, GZMB, CDO1, CDK14, CAV2, KIF20A, ALDH4A1, RHOBTB1, PEG10, SOWAHC, SDC1, SLC6A8, TCF7L1, TARP,
OPN3, PTGS1, RYBP, GABRP, PRF1, EFEMP1, KRT14, SALL2, BEX4, DLGAP5, FCER1A, ANPEP, MATN2, UGCG, SRPX, ARHGEF40, MCOLN3, AAMDC, ECHDC3, NYNRIN, XCL1, SLC2A10, PRKAR2B, XPNPEP1, CRABP2,
SNX7, SFRP1, CEACAM8, NKG7, PPBP, CLC, NFATC3, NR2F2, SEMA3C, PTPRZ1, FAM110B, BBOX1, PPP2R5C, G0S2, ATP11B, ZBTB20, CHODL, NES, TCN1, KIF14, ADH5, MEIS2, PLIN2, BCAT1, NSD2,
PBK, CDCA8, GATM, TKTL1, DACH1, TSPAN13, ATP10D, RNF167, CRISP3, ALDH1A3, SERHL2, TMEM45A, MECOM, ANXA3, ARG1, MFAP2, GLS, PHLDA1, TES

Down-regulated or lower (248):
ISG20, GREM1, CHP1, EIF2S3, PRNP, COL5A1, SCD5, FCGR2A, CHMP4A, SFXN3, RNASE6, CDC42SE1, ELOVL5, TPD52, ABCC3, NNMT, CD44, CKB, LIF, WFDC1, GSN, TCF7, ID3, COL11A1, MICAL2,
DNAJC12, HEPH, GMDS, CD163, PRAME, GASK1B, MX2, GPA33, CHN2, SCG2, PIEZO1, FZD5, LIMCH1, BIK, PLS3, AEBP1, VIL1, PRUNE2, AHCYL1, MAB21L2, APOL2, TKT, BAG1, MMP11, NUPR1,
NRGN, LMO2, PMP22, SGK1, SPINK2, SLC7A5, ISG15, CD37, GNAS, CHAC1, CYBB, TERF2, CEMIP, CLEC11A, XBP1, RAMP1, MXRA7, SCD, EIF2S2, DPP8, MMP3, HACD1, RPS4Y1, ZNF281, ADAMDEC1,
CHST15, MAP7, GCHFR, CLIC4, USH1C, RNASET2, COL6A3, CRIP1, SOD2, JAG1, YTHDF1, LEF1, GADD45A, ODC1, PDE4DIP, OAS3, POSTN, TCF4, COL10A1, RAB25, ADAMTS1, ITGB4, CD99, DDX21, PCDH9,
JMJD6, LTBP3, F12, LAMB3, PRR7, PLA2G2A, AKR1C3, AFP, SPARC, MYH10, CEACAM5, GMFG, SLC2A3, IKZF1, IFI6, COL6A1, CD9, SLC1A3, SLCO4A1, ARPP19, IRF7, TNFRSF11B, ASPN, B4GALT1, AIM2,
C3, HMOX1, FMOD, PHLDA2, DDIT4, PDGFRA, PCSK1, RNH1, CTNNB1, PGGHG, TCTN2, APOC2, OAS1, ZMYM2, HSPH1, CST3, FABP1, WSB2, EIF5A, PI3, AGT, TSC22D1, SCN3A, RBM6, ADCY1,
QPCT, DNASE2, GEM, COL15A1, DNAJA1, HHEX, ENO2, CHI3L2, CCL11, ITGAV, MNDA, HLA-B, SMAD1, EPCAM, NTRK2, R3HDM4, ABLIM1, TALDO1, TRPM4, RSAD2, KBTBD11, FN1, DLX2, MS4A6A, OPHN1,
THBS2, POU2AF1, PTP4A1, PPIC, ELF1, RASSF2, DLG5, IL6, NT5E, TRIM22, FKBP5, MYB, CXCL9, HERPUD1, SLC7A11, TGM2, LYZ, TNFRSF12A, REXO2, GCH1, ANKRD10, DNAJC6, C2, CSGALNACT1, COL5A2,
RUBCNL, LUM, DUSP6, BGN, CDH17, SLC1A1, CDK2AP1, CNR1, AK2, RNFT1, SIGIRR, KLF4, SDC4, TLR4, COLEC12, MFAP5, TFRC, MSLN, INHBA, AOPEP, EMP1, CD79B, EDEM1, NAP1L3, FUCA1,
SMOX, SLC7A1, HAT1, IRF8, MAFB, ERG, COL6A2, IRS2, COL9A3, SLC38A2, DSP, KCNE4, TSPAN7, PRDX1, SAT1, VSNL1, IGFBP5, SATB2, MSX1, TNC, RGS4, HSPA8, S100A10

Set: Ricinine
